Gene set: Mapping Allelome Tissue-Specific Allelic GSE75957 5
Species: Mus musculus
Database: Enrichr library RNAseq Automatic GEO Signatures Mouse
Study: GSE75957
Set type: genes differentially expressed between conditions of a GEO RNA-seq study

Up-regulated or higher (250):
1700102P08Rik, 2810459M11Rik, A1cf, Abcb7, Abcc2, Abhd14b, Acot4, Acsl1, Adh5, Afp, Aftph, Aga, Akr1c12, Aldh18a1, Aldh3a2, Aldh7a1, Aldob, Alg11, Ambp, Amfr, Amn, Angptl8, Ank2, Ano9, Aoc1,
Ap1m2, Apoa1, Apoa2, Apoa4, Apob, Apoc2, Apoc3, Apom, Aspa, Atp6v1g1, Atp7b, Bend7, Bex2, Bex4, Bid, Bloc1s1, Bnip3, C5ar2, Ca13, Cat, Ccdc107, Cdc14b, Cdhr2, Ces2b, Cgref1,
Cldn12, Cldn2, Cndp2, Creb3l3, Creb5, Crot, Cryz, Ctbs, Ctsh, Ctsl, Cubn, Cuedc2, Cyba, Cpn1, Cyp2d26, Dact2, Dcxr, Ddc, Depdc7, Dgat2, Dydc2, Eif3k, Entpd8, Epb41l3, Epcam,
Ephx2, Eps8, Esd, Esrrg, Evi5, Exoc6, F10, Fabp2, Fam20a, Fam241b, Fem1b, Fga, Fgb, Fgg, Fkbp11, Fmo1, Fmo4, Fmr1nb, Fnip1, Foxa2, Galm, Gipc2, Gjb1, Glp1r, Glrx,
Glul, Gm10177, Gm14414, Gm14514, Gm28438, Gpr39, Gpx1, Gramd1b, Grb7, Greb1l, Grtp1, Gstm1, Gsto1, Gstp1, Gstt2, Gstt3, Hdhd3, Hgd, Hkdc1, Hnf1a, Hnf4a, Hook2, Hpn, Igsf5, Impact,
Irf6, Klb, Lipa, Lratd2, Lrp2, Magec2, Maob, Mboat1, Mcoln2, Mcoln3, Mfsd1, Mgst3, Mia2, Mkrn2os, Mlxipl, Morc4, Mpi, Mpv17, Mrps31, Mtmr11, Mtrnr2l7, Mttp, Mylip, Myo6, Naaladl1,
Naip1, Napg, Npl, Nr1h4, Nr3c2, Otulin, Pecr, Pepd, Pgm3, Pikfyve, Pklr, Pak1, Pla1a, Plg, Plin3, Plscr1, Plscr2, Rbp4, Ppa1, Ppa2, Ppp1r14d, Ppp1r21, Ppp1r27, Prdm14, Prkg2,
Prlr, Proz, Prxl2a, Psat1, Pts, Pycard, Rab17, Rac3, Ralgapa2, Rap1gap2, Rarres1, Rnase4, Rnf130, Rnf141, RP23-146N20.3, Rpl10-ps3, Rps6ka6, S100a10, Selenop, Sephs2, Serp1, Serpina6, Serpinf2, Sfmbt1, Sfxn5,
Sh2d4a, Sigirr, Slc17a4, Slc25a43, Slc34a3, Slc35b1, Slc35f6, Slc39a4, Slc39a5, Slc60a2a, Slc7a9, Smad9, Smarca1, Smlr1, Smpd2, Snx18, Snx8, Sord, Sorl1, Sowahb, Spink1, Spp2, Sra1, Stard10, Stx3,
Stx7, Sult1b1, Syne4, Tbc1d1, Tceal8, Tceal9, Timd2, Tmem169, Tmem256, Tmem51, Tmem9, Tnfrsf12a, Tnfrsf13b, Trim2, Tspan13, Ttr, Uap1l1, Ubb-ps, Ush1c, Usp3, Vamp8, Vil1, Zfp623, Zmynd10, Znrf2

Down-regulated or lower (250):
Lrp8, Adcy4, Gm11410, Slc7a1, Muc15, Rhox9, Zfp703, Kcnc4, Dlgap4, Tmem100, Tox2, Pstpip1, Fblim1, Pde10a, Shisa7, Lrrn2, Tie1, Pparg, Las1l, Cdh5, Smim40-ps, Pea15a, Rbx1-ps, Dmrtc1c1, Stk39,
Prl2b1, Ca5b, Gpx2, Lrrn4, Gata3os, Prom2, Adgrf5, Prom1, Iqsec2, Otop1, Ankrd35, Ctsr, 1700025G04Rik, Selenok-ps8, Nacad, Gm14519, Gm14017, Rtn1, Dysf, Sema3e, Igsf1, Prkch, Adra2c, Slc44a2, Gm27179,
Gba2, Rhox12, CAAA01093181.2, Arhgap9, Fnd3c2, Adgrg6, Tm9sf5, Efs, Trp53i11, Gm4875, Gm7809, Cplx1, Unc5a, Lepr, Filip1l, Fxyd6, Vash2, Irs3, Septin5, Ppp2r2c, Gm14388, Rhox10, Gvin-ps6, Htr1d, Dcaf12l1,
Btg1c, Msrb3, Map7d1, Rpl15-ps3, Tlr3, Pou2f3, Pltp, Lrrc8c, Fam168a, Kctd12, Nos2, Olr1, Gm13340, Lamc3, Slc26a4, Zfp667, Dusp8, Shroom1, Bmper, Supt20-ps, Dmrtc1a, Ccnjl, Etd, Procr, Mfsd2a,
Adra2b, Slc26a7, Rarres2, Nwd1, Gp1bb, Cmklr2, Pard6g, Pcdh12, Fstl3, Prkd2, Gm5912, Dock8, Pex5l, Gm13835, Ifitm3, Cdx1, Emcn, Zic3, Mgll, Gpc1, Gm4076, Dlx3, Gm36448, Syngr1, Actg-ps1,
Esam, Rassf5, Tnfrsf1b, Srgap3, Ptpre, Il11ra3, Wscd2, Gm13461, Rflnb, Gm11408, Ammecr1, Slc4a11, Cdh24, Zfp998, Cdh23, Gata3, Gm11407, Adgrg3, Tlcd3b, Fam43a, Gm10241, Flt3, Gm13341, Entpd1, Efr3b,
GM20721, Trim62, Dennd2a, GM20671, Wfdc2, Usp31, Osbp2, Gm10052, Hic1, Fnbp1, Rps12, Sh3pxd2a, Stra6, Fhod1, Plekhg1, Mical3, Ghrh, Polm, Kdg4-ps1, Notch4, Fam90a1b, Phyhipl, Chrdl1, Trhr2, Nrcam,
Meox2, Slco4a1, Ccrl2, Acvrl1, Rsad2, Micall1, Rps15a-ps7, Bclaf3, 6430571L13Rik, Gm44561, Gm1866, Sertad4b, Syp, AU018091, Fam236e, Hcn2, Dnmt3l, Ctsj, Cox6c2, 1700020L24Rik, Ube2o, Hspa12b, Sin3b, Kif5a, Tfap2c,
Map1b, Snap91, Rpl23a-ps3, Efnb2, Dmrtc1c2, Magea9, Ly6e, Arhgap31, Gm5133, Serpine2, Magel2, Mex3b, Palm, Dmrtc1b, Adcy7, Gm43743, Zfp1009, Ppp1r18, Mme, Rnd2, Gm12791, Cacna1b, Caskin1, Drd4, Prr35,
Tmc5, Lpar4, Nos1, Gm14692, Dkkl1, C1qtnf6, C1ql2, Sh3kbp1, Sec14l1, Plp2rt, Tnfaip2, Ankrd45, Bcorl1, Hip1, Syna, Kit, Hmgn5, Psg20, Gm1140, Gm43442, Bend6, Pecam1, Lrrc38, Trim36, Pde1b
